# ABCB1

Organism: Homo sapiens
Source: Harmonizome dataset LINCS L1000 CMAP CRISPR Knockout Consensus Signatures
Set type: gene perturbation
Association: gene-gene associations by differential expression of gene A following perturbation of gene B
Measurement: gene expression by L1000 assay

ATP-binding cassette, sub-family B (MDR/TAP), member 1. The membrane-associated protein encoded by this gene is a member of the superfamily of ATP-binding cassette (ABC) transporters. ABC proteins transport various molecules across extra- and intra-cellular membranes. ABC genes are divided into seven distinct subfamilies (ABC1, MDR/TAP, MRP, ALD, OABP, GCN20, White). This protein is a member of the MDR/TAP subfamily. Members of the MDR/TAP subfamily are involved in multidrug resistance. The protein encoded by this gene is an ATP-dependent drug efflux pump for xenobiotic compounds with broad substrate specificity. It is responsible for decreased drug accumulation in multidrug-resistant cells and often mediates the development of resistance to anticancer drugs. This protein also functions as a transporter in the blood-brain barrier. [provided by RefSeq, Jul 2008] (NCBI Entrez Gene Database, 5243)

Increased expression (249):
AKR1C3, TPSAB1, GNA11, SMAD7, ADO, SRC, FIS1, G6PD, LGALS1, RPS4Y1, EFHD2, PHACTR2, AKAP8, DES, SNX7, P3H2, ANKRD10, CKM, DAPK1, TGFB1, ACTC1, TTN, EMP3, CD320, NXN,
FHL1, ELN, KLHL41, TNNC2, COL4A5, SUB1, MTRR, USP48, RNPS1, PMM2, LUC7L3, FBN2, TSPAN12, AGR2, PKM, CCND1, AKR1B1, RXRA, ABCB6, MYH2, LGR4, MB, PMP22, GPX3, LPCAT1,
TIMM22, MYBPC2, DDX39A, AURKB, BASP1, TRIO, MYL1, PLA2G2A, TNNI2, PDLIM3, SPART, GRSF1, ACTA1, ZZEF1, CSRP3, CA3, CCND2, BNIP3, ABHD17A, AKR1C1, AXL, HMGCS1, CXCL9, SLC75A1, SOX11,
RERE, AKR1C2, PDE4DIP, SACS, TRRAP, RNPEP, TNNI1, MICU2, CITED1, ADAM9, RCAN2, MYL2, FZD2, PDLIM7, DMPK, DGKZ, LTF, FXYD6, MS4A6A, CPB1, LGR5, MYL11, DHRS2, MTA1, UBR4,
MYBPC1, REEP1, PRUNE2, CST3, BIRC5, TARDBP, PLOD2, ANGEL2, PRPF8, GLS, PLAAT1, ADGRL3, GNG10, SLC37A4, EIF3B, RAD21, TSPAN4, RTN2, SLN, PGC, PLCB3, DACH1, NACC2, TARP, SEC16A,
ATP2A1, FTL, TGM2, PLN, CRY1, TTC38, SI, PROCR, COQ2, SMTN, ENC1, ABCC3, EFNB2, LGALS2, ELP1, MN1, PLD3, PAXIP1, LSS, STK26, BIN1, WTAP, COL4A6, MTCL1, GALE,
CXCL13, PAFAH1B1, MET, EXT1, FASN, IL10RA, CAMKK2, MAD2L1, PTN, PDLIM5, NKG7, CUX2, KIF5B, LIMA1, ALDH3A1, MMP2, LGALS13, PNPLA6, XYLT1, GSAP, ICE1, PDE4D, PYGM, CCNB2, MAP3K4,
PTGER4, C1QA, ACACA, TFEC, AKR1B10, RANBP1, H2AZ1, ING3, CAMK1, RPS6KC1, WASL, ARMCX6, TMEM106C, AKR7A2, UGT2A3, DNMT1, SNRPB, MYOT, TENM1, EHD2, THAP12, EZH2, CCL8, ACTN2, RBPMS,
PPP3CB, DLGAP4, PRC1, UBP1, HPGDS, TNIK, AMD1, PSRC1, TMEM165, GSTT1, CENPU, CDK11A, GALNT1, NR0B1, TMSB15A, NELFB, RSU1, IPO5, RABAC1, MAPK6, MGAM, AGT, DPM3, RPA1, BCL7B,
NAPA, CERK, EIF4G3, IMPA2, VPS72, MSC, CAV1, PRKCZ, TRIM13, HMGN5, CAPN6, KANK2, FSTL1, KCTD5, TACC3, PARVB, CDC42BPB, TXNDC9, MRPS2, NLGN1, NOTCH2NLA, MXRA7, SPEN, DVL1

Decreased expression (250):
DAXX, RGCC, HSPB1, CDH1, DEFB1, AREG, MX1, IFI27, NEBL, CYP4B1, AQP3, EPCAM, MT1X, KRT5, CXADR, MME, RCAN1, TCN1, EIF2S3, MT1F, CXCL8, CFI, SCGB2A1, EIF5A, HSPD1,
PELI1, SERPINA1, GPM6B, ALCAM, ATF3, TRIM29, MT1G, CAST, XPO7, SERPINB5, IGFBP2, CXCL12, KLK10, ADD3, ADM, DSP, SERPINA5, SCNN1A, FKBP5, MT1H, DKK1, ANXA1, TACSTD2, TUBB2B, GRB7,
ALDH5A1, ESRP1, LAMP3, MAL, HSP90AA1, OPHN1, ISG20, HSPA1A, CSTA, DNAJA1, MKNK2, RAB25, LRRFIP1, TREM1, CEACAM5, SAT1, SLC39A8, HSPA2, NOLC1, MT1HL1, NT5E, TFAP2C, IL1R1, VSNL1, SPRED2,
HSD11B2, ZMAT3, SH3YL1, RBMS1, MX2, THBS2, HSPA4, PERP, AZIN1, MCL1, ITGA6, SCGB2A2, MYO1B, MT2A, SYBU, SP110, LEF1, PEBP1, KLF6, ADIRF, ECM1, CXCL14, XIC, CRABP1, RGS4,
H2AC6, ATP6V1A, H2BC5, LINC00623, TSPAN3, PCDH9, IGF2BP2, IFI6, LY75, RAPGEF5, STC1, FGB, DIO1, SCGB1D2, CRABP2, TPBG, MRPL18, SLC2A3, IFI16, GABPB1, ALB, LAMA3, TUBB2A, RBBP4, IL6ST,
SELENBP1, SCD5, XRCC5, SWAP70, KRT15, LMO2, MXRA5, SYT1, CDKN1A, IGFBP5, AQP1, CXCL2, HLA-DOB, UMOD, KLF4, GREM1, SEC62, SORD, CST1, LAMC2, HMGA1, TERF2, KLK7, TAP1, BIRC3,
DDX21, THBD, RIPK2, DDAH2, CD200, KRT14, TCF7, IFIT1, SKAP2, CCN2, MAP1LC3B, CSRP2, FMO1, EXOC5, LTB, ISG15, FOLR1, SRPX2, ETFB, C5AR1, RIGI, PSAT1, GABRP, TFPI, CRELD2,
SP100, CD93, PHLDA1, ABHD5, UGT2B28, SLC4A1, PRNP, RNASET2, IRF6, HAL, RARRES1, F2RL1, DDB2, IVNS1ABP, ZNF281, TMT1A, SPRR3, THY1, HEY1, ATP6V1H, HLA-DRB1, TMEM45A, GJA1, S100A7, ANKS1B,
PIGP, BPHL, PPIG, CHPT1, TFCP2L1, CEMIP, CYP27B1, AOC1, MMP19, BLNK, PPCS, CA2, SERPINA3, TP53I3, PABPC4, MMD, FGF1, HSPE1, COX4I1, EGR3, MSLN, COL10A1, ADGRG6, KLF3, IFIH1,
PQBP1, NPHS2, ERAP1, RTCA, BMP7, ASS1, CLDN8, OAS3, MAFB, TRIM22, PRPH, HCRT, IRF7, ACTA2, PNMA8A, PMAIP1, PDCD4, LSM5, C3, RUNX1, KRT6B, SLC18A1, TCTN2, LXN, GLDC

Link: https://ncbi.nlm.nih.gov/gene/5243
